# SSRP1 (DataSet_03_255)

Organism: Homo sapiens
Source: KnockTF
Method: differential expression after knockdown or knockout of a transcription factor or cofactor; direction is not given

Most changed genes, in the source's order (499):
CALCRL, ADRA2A, EDNRB, SSRP1, FBN1, CARTPT, CYSLTR2, KLF2, MGP, TMEM229A, GPR83, IRF6, NPY2R, GFRA3, FAM124B, TMEM150C, CRISPLD2, MBOAT4, RASSF10, CXCR4, FLI1, ANGPT2, ART4, NOTCH1, ASCL1,
MYCT1, HAPLN1, EPHB4, HEATR5A, TFPI, ACCSL, ECSCR, LUM, CREG1, FAT4, TP53INP1, TIMP3, HRH3, PDGFD, CNTFR, ZNF792, EDNRA, CTSO, OLFML2A, ESAM, FGF11, CPNE9, MAP6, MIR543, SOSTDC1,
LAPTM5, ANGPT1, TMEM204, SOX7, SPOPL, ENC1, STK17B, RGS9, ARHGAP26, SHISA3, CKAP4, OSTF1, PIM1, PGR, AMZ2P1, CRIP1, TMEM45B, TRIM8, MIR4299, RHOB, CD226, HCN1, EFNA4, MYLIP, VLDLR,
NMB, MIR4279, ZNF439, MIR218-2, LHX9, MIR500A, SOST, EMP3, BAMBI, MC4R, DBP, FBLIM1, EGR1, MCAM, USE1, MAP3K3, PUS7L, EFHC2, HEY1, ARHGEF5, CMTM4, GXYLT2, DCX, RND2, NDRG1,
VAMP3, RASGRP3, CSRNP3, GSTA2, GRAP2, VIM, GLYATL2, PRR16, MIRLET7A2, MIR4267, TTC8, FSHR, IFIT2, CFAP95, GPR4, TOM1L2, HTN3, DCLK2, GLDN, MYO10, MIR4310, ICAM2, MIR4274, HSPA6, RALA,
MIR126, LOXL1, KIF21A, HGF, ZNF467, LINC02693, DBH, SGPP2, KIAA1614, ZNF736, GEM, BTBD17, KREMEN1, ABAT, FBXO36, PLXNA4, RPL22L1, CGN, RGS13, MIR4309, PCDH20, ATF3, C20orf96, PODXL, TMSB15A,
ZNF428, GFRA2, GSTM3, MXD1, BCAR3, SLIT3, DLX5, PTGR1, YPEL2, EPHA2, TSPAN5, MIR495, ACVRL1, SDC4, TMX4, SEZ6, RGS16, TMEM54, DLL3, CDC42EP4, INPP5F, TLR5, ANKRD50, EFNA3, CA12,
NPPA, OTOP1, MSH5, BICD1, ZNF611, ARL6, RIMS3, GALC, MMD, MIR3180-4, PHOX2B, MIR23A, MIR1323, CBLN2, NUDT11, CAMK2N1, SPRY2, TMEFF2, ETS2, PER1, BCL2L12, SUSD4, YES1, SFRP1, HOTAIR,
ERG, CD9, UHMK1, BMP6, PRRT2, S100A16, LCN1, HSPA1A, LYL1, NMI, RILPL2, CC2D2A, CLVS1, RAPGEF4, RFK, FRZB, LANCL2, CHD2, S100A7A, NRXN1, CALML4, DSCAML1, LRRCC1, TAL2, LOXL3,
NRP2, PELI2, KATNAL1, MIR1203, MGST2, ZNF33B, CFAP107, ANXA6, GFUS, PDP1, PDLIM1, PCA3, PRAME, LCA5, IGFBP5, SUSD1, ARHGAP42, MAP9, LRP10, TRAF5, HS3ST6, DUSP10, C5, SOX9, S1PR1,
BAG1, TJP1, FPR1, GPR155, LOC648987, DOCK6, STOM, SEC61A2, ZNF772, MIR3192, PIK3AP1, CD47, DPH2, CCL2, PRAMEF11, GYG2P1, LDB3, GALNT14, PGAP3, ERBB4, PLXNB3, MIR4289, RPSAP52, ENPP1, DAPK1,
ARHGAP31, MIR921, KRTAP9-4, EMILIN1, STXBP5, LGR5, RNF217, CHIT1, CLSTN2, GRAMD4, MFAP2, EML5, C7, BEND5, IPMK, MYD88, HSPA1B, SERTAD1, HHEX, EMB, ULBP1, MYLK3, NRP1, TRIOBP, NKX6-1,
VASH1, SMAD7, DPAGT1, FNBP1L, CAPN13, MIR519D, DYRK1B, GALM, KRT6B, HGSNAT, MMP28, SLA, ELF4, KIF3B, SFRP5, AKNAD1, PRB2, CPEB4, MIR1265, KRTAP6-2, ZNF440, ZNF300P1, SYCE1L, FOXC1, ELMO1,
WFS1, PLCL1, UPP1, SNAI1, MT1G, HOXD12, EOLA2, VWA5B2, MIR3138, NCOA7, QPCT, ZNF681, GLIPR1, PHYHIP, KCNIP4, MBNL3, TRIM29, MAST4, CTH, MIR1226, BIN1, SESTD1, TEX2, PRCP, SSTR2,
DTX4, CASKIN1, OCM2, ZNF654, MIR634, RHBDD1, LMO1, TMEM47, CCNE1, SEPTIN14, MIR4263, SERTAD4, LONRF1, ADORA1, PLTP, MIR33B, KRTAP19-3, CSH1, DENND11, HSD11B2, TRERF1, NES, LPCAT1, FHOD3, LOC100190986,
KRT42P, PORCN, SCARNA15, AADACL3, VSTM2A, ARL2BP, ACTMAP, DNMT3B, MYRIP, WFDC13, BCAR1, STAR, TRAM2, LOC100129620, EDN1, INSM1, ZNF554, KBTBD8, KIF17, TMEM119, OLFML2B, FRMD8, SCARNA3, ANKRD52, DCP2,
LTBP1, OXGR1, MIR3671, HPR, SH3TC2, LGALS17A, TMEM31, VIPR2, HYAL1, SYT13, UBE2Q2, FDX1, MIR409, PRPH, PNPO, MIR3908, SYNPO, MIR493, CCR8, TOMM34, WDR44, MIR760, ARL4D, MIR4255, RAB3IL1,
GPM6B, USP20, LIFR, LINC02913, ANKFY1, MIR188, MIR200C, RLN1, RFPL2, RELN, TMEM87B, YY2, PXDNL, DPYD, LIMD2, SPATA2, MIR29B2, FGFR1, RFPL3, TAC4, FBXO28, HPCAL4, RND3, FUZ, FGFR4,
DGCR8, MIR29A, SIPA1L2, KLF11, TNS1, BTBD9, OTUD4, TPST2, PSD3, TSPAN14, PDE8A, MIB1, SH2B3, PLXDC2, ZNF436, ZSCAN12P1, PBX1, CHST3, MIR4294, STARD13, CLK4, TMC6, LTK, RNF115, UNG,
CASD1, KLK1, SESN2, FMN1, MIR3200, PDPR, HS3ST5, EFCAB10, TMEM17, SH2D3C, RBPMS2, SESN1, KRTAP10-5, PLXNA1, ZNF704, GPR108, OSTM1, SERTAD2, HMGCLL1, GATA6, CHMP4A, CLDN1, CRABP1, TTYH2
